EX229_A-172
Homo sapiens, Harmonizome dataset Tahoe Therapeutics Tahoe 100M Perturbation Atlas

EX229 perturbation in A-172 cell line (Tahoe Therapeutics)

Set type: drug perturbation
Association: gene-drug perturbation associations by differential expression of gene following drug perturbation
Measurement: gene expression by RNA-seq

Increased expression (100):
HSPA5 KCNMA1 HSP90B1 HSP90AB1 TRIO CANX CALR SQSTM1 AHNAK HNRNPA2B1 P4HB HDAC9 PALM2AKAP2 RHOBTB3 SPTBN1 ABCA1 PTMA NAP1L1 HIVEP2 GBE1 MAP1B NAV2 PDIA3 MYH9 LDHA
SLC39A11 FSTL1 HSP90AA1 CSTB IGFN1 DST GOLGA4 ENO1 TPM3 ABL2 HNRNPU FBXL7 ETS1 ANKRD11 EEF2 DDIT4 RND3 NPM1 MDM2 PLOD2 ZEB1 PPP1R15A CALM2 TPT1 YWHAG
CD109 GARS1 CTNNA1 SEPTIN9 PRRC2C PBX3 PRKAG2 BHLHE40 SPTAN1 SET MSI2 MSANTD3 RPL23 PABPC1 HSPA9 RPL12 AFF4 NUCKS1 DSPP STAT1 LAMC1 DLG1 GAPDH ANXA2 PDIA6
TPM4 MACF1 RPS8 CENPF ARHGEF10 IARS1 NEDD4 INSIG1 ASPH DNAJC5 JUN FLNA YWHAZ ANXA1 GADD45A OR51B5 ZMIZ1 CSNK1A1 IQGAP1 RPS6 FLNB ADM MSN CD44 HNRNPH1

Decreased expression (100):
- IGFBP3 (insulin like growth factor binding protein 3)
- LOX (lysyl oxidase)
- MT2A (metallothionein 2A)
- PLAT (plasminogen activator, tissue type)
- TMSB10 (thymosin beta 10)
- VIM (vimentin)
- ADAMTS6 (ADAM metallopeptidase with thrombospondin type 1 motif 6)
- FN1 (fibronectin 1)
- KCNQ5 (potassium voltage-gated channel subfamily Q member 5)
- SUCNR1 (succinate receptor 1)
- MT1X (metallothionein 1X)
- COL8A1 (collagen type VIII alpha 1 chain)
- ABI3BP (ABI family member 3 binding protein)
- ZC3HAV1 (zinc finger CCCH-type containing, antiviral 1)
- NAV1 (neuron navigator 1)
- COL1A2 (collagen type I alpha 2 chain)
- LOXL2 (lysyl oxidase like 2)
- TFPI (tissue factor pathway inhibitor)
- HLA-B (major histocompatibility complex, class I, B)
- ZBTB20 (zinc finger and BTB domain containing 20)
- PRSS23 (serine protease 23)
- SEMA5A (semaphorin 5A)
- IFITM1 (interferon induced transmembrane protein 1)
- TIMP2 (TIMP metallopeptidase inhibitor 2)
- MX2 (MX dynamin like GTPase 2)
- MARCKS (myristoylated alanine rich protein kinase C substrate)
- DHRSX (dehydrogenase/reductase X-linked)
- DKK1 (dickkopf Wnt signaling pathway inhibitor 1)
- PSD3 (pleckstrin and Sec7 domain containing 3)
- IFIT3 (interferon induced protein with tetratricopeptide repeats 3)
- FBN1 (fibrillin 1)
- DCBLD2 (discoidin, CUB and LCCL domain containing 2)
- S100A4 (S100 calcium binding protein A4)
- NHS (NHS actin remodeling regulator)
- SIPA1L3 (signal induced proliferation associated 1 like 3)
- CACNA2D3 (calcium voltage-gated channel auxiliary subunit alpha2delta 3)
- ID1 (inhibitor of DNA binding 1)
- COL5A1 (collagen type V alpha 1 chain)
- SAMD9 (sterile alpha motif domain containing 9)
- ARL4C (ARF like GTPase 4C)
- SLC38A1 (solute carrier family 38 member 1)
- TPM1 (tropomyosin 1)
- IFIT2 (interferon induced protein with tetratricopeptide repeats 2)
- GLIS3 (GLIS family zinc finger 3)
- DCLK2 (doublecortin like kinase 2)
- WWTR1 (WW domain containing transcription regulator 1)
- NFKBIZ (NFKB inhibitor zeta)
- TENM3 (teneurin transmembrane protein 3)
- MYADM (myeloid associated differentiation marker)
- TAPBP (TAP binding protein)
- OASL (2'-5'-oligoadenylate synthetase like)
- MRPS6 (mitochondrial ribosomal protein S6)
- IFITM3 (interferon induced transmembrane protein 3)
- PXDN (peroxidasin)
- NPR2 (natriuretic peptide receptor 2)
- TFDP2 (transcription factor Dp-2)
- MRC2 (mannose receptor C-type 2)
- HLA-C (major histocompatibility complex, class I, C)
- PDE4D (phosphodiesterase 4D)
- BSG (basigin (Ok blood group))
- COL6A1 (collagen type VI alpha 1 chain)
- BCAS3 (BCAS3 microtubule associated cell migration factor)
- FLT1 (fms related receptor tyrosine kinase 1)
- DGKG (diacylglycerol kinase gamma)
- MBD5 (methyl-CpG binding domain protein 5)
- IMMP2L (inner mitochondrial membrane peptidase subunit 2)
- ZMYND8 (zinc finger MYND-type containing 8)
- GNAS (GNAS complex locus)
- PLXNA2 (plexin A2)
- DIRAS3 (DIRAS family GTPase 3)
- CCL5 (C-C motif chemokine ligand 5)
- SP3 (Sp3 transcription factor)
- ERRFI1 (ERBB receptor feedback inhibitor 1)
- SORBS2 (sorbin and SH3 domain containing 2)
- CD99 (CD99 molecule (Xg blood group))
- UGCG (UDP-glucose ceramide glucosyltransferase)
- JAZF1 (JAZF zinc finger 1)
- PHLDA1 (pleckstrin homology like domain family A member 1)
- HOXB3 (homeobox B3)
- RPS6KC1 (ribosomal protein S6 kinase C1)
- PRKN (parkin RBR E3 ubiquitin protein ligase)
- DPYSL3 (dihydropyrimidinase like 3)
- RIGI (RNA sensor RIG-I)
- ITGA5 (integrin subunit alpha 5)
- MAP4K4 (mitogen-activated protein kinase kinase kinase kinase 4)
- KLHL24 (kelch like family member 24)
- LAMA5 (laminin subunit alpha 5)
- POLR2A (RNA polymerase II subunit A)
- SMIM44 (small integral membrane protein 44)
- SLC5A3 (solute carrier family 5 member 3)
- KLF7 (KLF transcription factor 7)
- GCC2 (GRIP and coiled-coil domain containing 2)
- SASH1 (SAM and SH3 domain containing 1)
- RBM25 (RNA binding motif protein 25)
- JAK2 (Janus kinase 2)
- CDC42BPA (CDC42 binding protein kinase alpha)
- NDFIP1 (Nedd4 family interacting protein 1)
- PNRC1 (proline rich nuclear receptor coactivator 1)
- TIMP1 (TIMP metallopeptidase inhibitor 1)
- TNS3 (tensin 3)
